# SLC10A3

Organism: Homo sapiens
Source: CM4AI KOLF21J CRISPRi Gene Perturbation Atlas, Harmonizome

Up-regulated genes (296):
SLC38A8, SERPINE1, SPSB3, RPL5, GAD1, SIRPG, ZNF185, METRNL, FAM167A, RTP4, ANXA8, IZUMO4, MRPS9, SLC36A3, XCR1, IGSF22, CHRNA1, NMNAT3, CD248, S100A1, FOXD1, PANX1, NOX3, MIXL1, CXCL2,
TCAP, FAM187B, C19orf53, MFSD6L, FOLR1, FBXO11, C17orf107, CTSS, ANKRD62, STX2, IFT140, ZNF410, ALOXE3, GJB5, FAM32A, PCDHA6, BRD8, POLR3A, BSX, H4C1, COQ10A, C9orf43, TBC1D28, HDDC2, STARD8,
PLA2G10, PNPLA8, SORT1, CACNG3, VIM, ITGAL, CA7, GPR149, VXN, BRINP2, WNT9B, ZGLP1, SYCP1, BPIFC, UBE2NL, CD28, H2BK1, LOC122526780, KDM4C, ACOT2, SPEGNB, SLFN12L, ST6GALNAC2, GLT6D1, TMEM179,
PON3, ATP6V0E2, TESC, BCL6B, PRAP1, CCDC9B, GLRA3, PRDX2, CYP3A5, SLC48A1, PPP1R17, SDR42E2, ARNT, SGCZ, DOLPP1, DKK2, KATNAL2, KCNS1, HBG2, RBM24, RNASE4, H2AC19, IHO1, GSTO1, INCA1,
CNBD1, ALX3, ACSS1, CLIC5, LYSMD3, RPS15, ZNF790, TLX3, TNFRSF13B, SPATS1, IFT20, FAM107A, SYNE3, IRF4, KCNA2, BOD1L1, IGFBP2, BRINP3, NGF, SKP1, QPRT, SPRR2B, DNLZ, NLRP1, CCDC177,
ADGRL3, LRRC61, SPDYE2B, CCNY, ADRM1, CCDC42, KY, HAPLN2, TGFBR1, CLEC7A, WFDC11, FKBP7, HFE, MB, C16orf54, TEX46, KLHL35, ARHGEF38, SCUBE2, CCR10, TMEM191C, WNK4, OGFOD1, TDRD15, C11orf91,
HAL, GOLM2, DTX3L, ARMC3, CHAD, CSRP1, SOX30, SLC15A5, RPS18, SARM1, OPRL1, TCP11X2, SLC4A1, PSMC4, SPINT3, SACK1A, LRRC32, PRSS57, THEM5, MYOCOS, TPRKB, HINT2, SLC4A3, TNNI1, PDE1B,
LAMTOR2, UBE2L5, LHX2, SLC22A1, VOPP1, FAM178B, IZUMO1, GH2, HTR3E, CRX, RFPL2, CA1, TCEAL1, SAPCD1, ANPEP, EXOC3L1, TMPRSS6, JCHAIN, CSNK1G3, C10orf90, HGD, ADAM12, NRG2, CST11, GIN1,
SH3TC2, CENATAC, SAP30, PSMA2, CHRDL1, SCT, ZPBP, ABHD14B, H2AC1, ELSPBP1, GBX1, FGF23, PSMB1, ADORA2A, INSM1, PTPN7, MZB1, BMX, GLIS1, SPAG6, CAPN14, NKX3-1, PCDH20, ZBTB16, GKAP1,
IGFBP5, CAD, CAPN11, DYDC1, TMPPE, ADAM29, ADAM18, FAM9B, CLDN3, PRADC1, ITGB7, ABI3, SLC26A8, GPR68, C19orf67, COL7A1, INPP5E, RPS7, NME5, RASGEF1C, CETN2, GNG8, SPINK1, SLC51B, CPSF4L,
HCN2, PARP15, POPDC2, LOC124900192, MBLAC1, C1QL2, CDC37, ABHD1, COPZ2, MAPRE2, ZNF587B, ANGPTL8, DYNC2LI1, FRS3, FAM167B, NCCRP1, C10orf67, NDUFS7, GJD3, HCCS, LRRC71, C9orf57, NWD2, SQLE, LY96,
CFAP126, SPRED2, RAPGEF4, RTEL1, FAM91A1, PPIP5K2, LILRA6, PRKAR2B, CFAP74, B3GNT9, NUDT4B, CFAP61, EWSR1, LKAAEAR1, RAD54L2, ZNF883, RTRAF, CRH, AGR2, MIOX, PCDHA3
